Organism: Homo sapiens
Source: Harmonizome dataset GEO Signatures of Differentially Expressed Genes for Viral Infections
Set type: virus perturbation
Association: gene-virus associations by differential expression of gene following viral infection
Measurement: gene expression by microarray

Increased expression (300):
FOXK1, UCN, ZNF217, MTMR2, C1orf53, DSCAM, CDV3, NR3C1, STAM2, COQ2, CNTF, NUDT13, UNCX, TBC1D14, MAD2L2, EDAR, IRGM, STX2, ELAVL4, FAM13B, DAB2, DISC1, HGF, ADAD1, RCN1,
ABHD8, OTUB2, DDX10, UTP20, SAP30BP, AGXT2, CFAP97D1, CWF19L2, GRK3, RTP4, CDKN2A, IPO7, ABCC12, ASB9, DGAT2L6, AGRN, PDZD11, BDP1, SHFL, SLIRP, EYA3, TXNIP, IHH, SLC28A3, GFM2,
ANKRD7, TRIM65, AP1S3, ZSWIM2, DNAJB6, CCDC172, MLLT3, ITPR1, RSPO3, TRIM44, SPIN1, LYSMD2, SRGAP2, USP27X, ADAMTS6, DNASE2B, C1orf116, SDR9C7, PTBP1, BNIP2, NAT10, PKP4, TBR1, ZSCAN20, GPR12,
OR4D1, LPIN2, SPATS2L, TESK1, KIRREL2, KRT82, RCVRN, USPL1, PHIP, PEX5, ALKBH4, ATP11C, SOCS2, GBP4, ZNF717, PGGT1B, STAT2, CABLES1, KBTBD2, ZFHX2, MED13, DUSP11, SLC22A7, NR6A1, GRID2,
NUMA1, RNF31, ASGR2, UBE2Q1, RET, OR12D2, PPP6R3, SDR16C5, CANT1, TACR3, CRYBG3, IRF9, AADAT, CCND1, OLFM1, GRIN3A, ZC3HC1, ITPKA, PRSS2, EPHA10, CYP11B1, OPALIN, STAT1, PTGDR, CRKL,
DDX24, SCLY, GID8, DET1, COL11A1, NFU1, GSTO2, CACHD1, BPIFB4, CBLN3, FAM171B, CACNG5, WDR19, FKBP15, SLC12A1, NCOA5, PAPPA2, GATA2, CBLB, SYT13, DIRAS1, RNF38, HOXD3, HEATR5A, CTTNBP2NL,
UBA6, SPOCK1, TRIP10, BMP8A, DCLK1, STOML1, SAAL1, IFI44, OR8J3, B4GALNT3, ERVFRD-1, KCTD18, ZNHIT6, OR4C6, FLT1, RGS4, TH, CEP350, SIX6, APEX2, RBM19, PROK1, ATP6V1D, ERAP1, TNFSF10,
PATL2, ATXN7L3B, TXNDC8, ACOT1, RNF152, MNX1, USP31, PAK4, KRT27, RAB3B, PLCZ1, MYF5, CLVS2, IL40, MTMR3, GPKOW, CDCA7L, OR4N2, KAT8, ASXL3, RAG1, GLS, HFE, OR11A1, OR12D3,
DLG2, OR51T1, INTS2, OR6X1, PPP4R4, GATA1, PI4KB, PPIL2, TRHDE, TTC22, PCDH19, ZBTB6, IL33, EFNA5, ADAM29, INTS8, STX4, ZNF260, IFIT1B, PARP14, FYCO1, HAPLN2, DHDDS, CASR, TRIM6,
NKX2-2, NCAM2, ERMN, UMOD, BIN3, ADAR, GRM7, IL10, SPATA4, USP11, AP1M1, ERN1, KCNH1, BMS1, DLGAP1, ISOC1, SIGLEC9, SLC15A5, ACSL4, CCDC169, PPP2R2D, SAMD11, RNF213, PLEC, PAX2,
CLCA4, TUBB2A, GDF9, APOL2, P4HA3, SNX31, ZFP90, TRIM56, LRP1B, MMP20, TRIM47, SLC5A3, CPNE8, RNF126, HMX2, PXK, HECW1, FKBP6, VGLL2, OXGR1, UGGT1, ITGAV, LARS2, RNASE9, PELI3,
MYBL1, KRT14, EQTN, NR2E1, BHLHE23, HELT, SYNJ2BP, TRAF1, ATP5MF-PTCD1, RNF141, SEC63, LINGO2, SAMD7, DDX3Y, PABPC5, MICB, DEPDC5, RS1, CCDC117, SPG7, CHMP5, CD47, UACA, CCL21, ARL4A

Decreased expression (300):
TFPI, RRAGA, TRIM39, OR4D6, ELOC, CCAR1, COX5A, PFDN1, RRAGC, TAMALIN, BORCS7, MCM8, SIX2, UBE2A, MTBP, RBMX, DOP1A, GGH, SHISA9, PPIB, PTBP2, TACR2, MYCN, ORC4, MAD2L1,
MRPL50, KRTCAP2, AP3M1, SNX9, SWI5, ADHFE1, SLC60A1, UFL1, MEF2A, MRPL13, TMEM126A, GPHN, UBL4A, SMARCD2, LRRC4B, AMMECR1L, HAPSTR1, AACS, DESI2, ITPA, ISL1, PSMC3IP, METTL6, XPO4, OR2T1,
IFT52, BUB3, NT5DC1, ANKRD42, DDX50, ETFA, SGK1, CHPF2, ARPC5L, FUBP3, NFATC2IP, CDC40, NFATC2, VSTM5, HCCS, MICOS10, POLH, ITFG1, VPS13D, AGPAT5, MUC15, MYSM1, LIAS, EIF2AK3, VPS13B,
TXNDC12, RNF145, FAF2, PASK, ATP1B2, TRMT6, CNIH4, TGFBR1, ASRGL1, BORA, WDR1, NDUFV2, DDX46, RABIF, PPP2R3C, SF3A1, COMMD8, LSM6, UBE2V2, TM2D1, SCAMP5, RAD17, TNPO1, ATP6V0A1, FAM163B,
C14orf39, SLC26A3, ESRP1, AKAP12, BRWD1, HACD4, URB1, PRDX3, RAB2A, PRDX4, C11orf58, SEPHS2, HEXB, INTS6, RCOR1, STT3B, ZCRB1, NXPH2, SCAI, SKP2, HPGDS, OLIG1, WASHC3, COMMD10, BABAM1,
IKZF5, MRPL18, FBXO11, USP24, ASB8, PHF20L1, PDHA1, RPE65, EN1, ACBD5, TSNAX, PRKRIP1, TIMM9, TSLIG1, EIF4EBP2, RAD18, MRPS9, FBXO28, SORCS3, SOWAHD, SLC25A42, PAICS, EIF2D, RAB1B, HAUS7,
KIAA2013, ADAM9, HNRNPAB, MBNL2, BOD1L1, IDH3A, HNF4G, CACNA1H, ZNF655, MARK3, SLC25A32, PMS1, QRICH1, INHBC, MEP1B, KPNA2, RWDD2B, UNG, SLC35B3, AGGF1, RASSF3, STAR, IGFALS, DENR, MMP17,
MSI2, TSPAN15, SMC5, CAD, INSR, DLGAP4, SATB2, GDI2, LACTB2, NTN5, MKLN1, SLC45A4, FIS1, ELP2, MTDH, TMEM86A, PNMA2, ABCB10, AIMP1, FECH, FBXO5, HDIP1, CHRNB2, KCNJ2, PGAM1,
CCNC, TPH1, KRCC1, OXSM, SLF1, KCNJ10, SP4, CDKAL1, COPS7B, BRCC3, PRPF4, CASS4, PRELID3B, H2AC1, LSM1, COPS5, SHKBP1, LMBRD1, FAM78A, ELF2, UBN1, ECPAS, HNRNPU, SUZ12, UBE2W,
ATP5MF, FAM133B, CRYGN, HMBS, STX19, UBE2K, KIF5B, PRUNE2, MRTFA, BAZ2A, CLCN5, ATAD5, CNOT2, C1orf105, DEPDC1, CSNK1G3, ECHS1, SRRM4, BTF3, HOOK1, AKR1A1, GRIA4, UXS1, PDCD5, UBE4B,
TBC1D5, NKX3-2, MLX, CDH20, PAX3, PHF23, SP3, ETFDH, CENPK, IGSF21, OR56A5, TXNL1, PHF8, GPR137C, FBXW2, SEC11A, HDHD2, KCNH3, DAP, ADSS2, SLC36A1, TUSC1, RCCD1, MTA3, NPY,
CARNMT1, OXCT1, GTF2A2, CCDC158, GNPDA1, TESMIN, U2SURP, DOLPP1, PIGW, MOSPD2, CDH5, UNKL, GAPVD1, TMEM186, UBA3, ACTR10, DIAPH1, MED30, ZSWIM3, PRRC1, COXFA4, MRPS28, MOB1B, N4BP2, ALKBH3

Gene set: A-Vietnam-1203_CIP048_RG3-2004(H5N1)PB1-F2del_2day-MOI-10^3_None_GSE43302
Study: GSE43302
Link: http://www.ncbi.nlm.nih.gov/geo/query/acc.cgi?acc=GSE43302
